Bosentan (hydrate)_SW1417
Homo sapiens, Harmonizome dataset Tahoe Therapeutics Tahoe 100M Perturbation Atlas

Bosentan (hydrate) perturbation in SW1417 cell line (Tahoe Therapeutics)

Set type: drug perturbation
Association: gene-drug perturbation associations by differential expression of gene following drug perturbation
Measurement: gene expression by RNA-seq

Increased expression (100):
HSP90AB1, NPM1, HSP90B1, KDM3A, HNRNPA2B1, YWHAZ, CANX, HSPA8, PPP1R15A, CALM2, DSPP, HSPA5, FXR1, MATR3, RAD21, USP3, HNRNPU, RBM39, OGA, ZNF292, HMGB2, STT3B, NCKAP1, PGK1, TBL1XR1,
UBR5, SQSTM1, SPTBN1, ARHGAP32, DNAJC5, FAR1, SPAG9, TPX2, YWHAQ, ERO1A, FNBP1L, NAMPT, SET, PTK2, HNRNPDL, ANKRD11, HSPD1, UBQLN1, RAB1A, EPCAM, HNRNPA3, XPO1, HSP90AA1, NAP1L1, PUM2,
DDX3X, CNOT4, KDM6A, EIF3A, STX16, EEF1A1, CSE1L, ACSL3, TMF1, HNRNPA1, AHNAK, KMT2C, CENPF, SETD2, CTNNB1, DDX5, PDS5B, AFDN, JMJD1C, LDHA, LUC7L3, AKAP12, PDIA3, ADAM17, MKLN1,
NAV2, SFPQ, BBX, HNRNPR, HNRNPD, BZW1, HNRNPH1, TANC1, RBM33, TCEA1, HBP1, DIDO1, TOP2B, USP9X, SERINC1, FMR1, TM9SF3, CKAP5, SF3B1, USP24, HELZ, RLF, RNF149, YWHAE, PTPRJ

Decreased expression (100):
- BCL2L1 (BCL2 like 1)
- FTL (ferritin light chain)
- TMSB10 (thymosin beta 10)
- NCEH1 (neutral cholesterol ester hydrolase 1)
- MACC1 (MET transcriptional regulator MACC1)
- EGR1 (early growth response 1)
- PABPC1 (poly(A) binding protein cytoplasmic 1)
- GAPDH (glyceraldehyde-3-phosphate dehydrogenase)
- FTH1 (ferritin heavy chain 1)
- PPDPF (pancreatic progenitor cell differentiation and proliferation factor)
- CDC42BPA (CDC42 binding protein kinase alpha)
- VCL (vinculin)
- SLC20A2 (solute carrier family 20 member 2)
- NFAT5 (nuclear factor of activated T cells 5)
- RPL35A (ribosomal protein L35a)
- PMEPA1 (prostate transmembrane protein, androgen induced 1)
- MAML2 (mastermind like transcriptional coactivator 2)
- SMURF2 (SMAD specific E3 ubiquitin protein ligase 2)
- CST3 (cystatin C)
- GNAS (GNAS complex locus)
- WWC1 (WW and C2 domain containing 1)
- HM13 (histocompatibility minor 13)
- RPS19 (ribosomal protein S19)
- CLDN4 (claudin 4)
- JUP (junction plakoglobin)
- LOC112694756 (uncharaterized LOC112694756)
- RPLP2 (ribosomal protein lateral stalk subunit P2)
- MYO1E (myosin IE)
- RPS21 (ribosomal protein S21)
- TGFA (transforming growth factor alpha)
- HLA-A (major histocompatibility complex, class I, A)
- OXSR1 (oxidative stress responsive kinase 1)
- B2M (beta-2-microglobulin)
- RPS12 (ribosomal protein S12)
- PCSK5 (proprotein convertase subtilisin/kexin type 5)
- RUNX1 (RUNX family transcription factor 1)
- FHL2 (four and a half LIM domains 2)
- RAB7A (RAB7A, member RAS oncogene family)
- MYOF (myoferlin)
- NEBL (nebulette)
- SLC2A1 (solute carrier family 2 member 1)
- HMGA1 (high mobility group AT-hook 1)
- TNFRSF21 (TNF receptor superfamily member 21)
- RPL28 (ribosomal protein L28)
- TOP1 (DNA topoisomerase I)
- NRP1 (neuropilin 1)
- ZBTB38 (zinc finger and BTB domain containing 38)
- UBAP2 (ubiquitin associated protein 2)
- SHB (SH2 domain containing adaptor protein B)
- PLSCR1 (phospholipid scramblase 1)
- LOC102724023 (glutamine amidotransferase class 1 domain containing 3B)
- ACTN4 (actinin alpha 4)
- MX2 (MX dynamin like GTPase 2)
- GSTP1 (glutathione S-transferase pi 1)
- FAM3C (FAM3 metabolism regulating signaling molecule C)
- ITGB4 (integrin subunit beta 4)
- RPL37A (ribosomal protein L37a)
- RPL31 (ribosomal protein L31)
- RPL12 (ribosomal protein L12)
- SAMD4A (sterile alpha motif domain containing 4A)
- RPS6 (ribosomal protein S6)
- ZNFX1 (zinc finger NFX1-type containing 1)
- CD55 (CD55 molecule (Cromer blood group))
- MYH14 (myosin heavy chain 14)
- SMAD2 (SMAD family member 2)
- ARHGAP42 (Rho GTPase activating protein 42)
- EIF2S2 (eukaryotic translation initiation factor 2 subunit beta)
- PKM (pyruvate kinase M1/2)
- TIMP2 (TIMP metallopeptidase inhibitor 2)
- IFITM3 (interferon induced transmembrane protein 3)
- PTPRK (protein tyrosine phosphatase receptor type K)
- ARIH1 (ariadne RBR E3 ubiquitin protein ligase 1)
- RPL18 (ribosomal protein L18)
- RPLP1 (ribosomal protein lateral stalk subunit P1)
- TM9SF4 (transmembrane 9 superfamily member 4)
- SPRED2 (sprouty related EVH1 domain containing 2)
- ACTG1 (actin gamma 1)
- TGFBI (transforming growth factor beta induced)
- ROCK2 (Rho associated coiled-coil containing protein kinase 2)
- SVIL (supervillin)
- ETV6 (ETS variant transcription factor 6)
- KCNH8 (potassium voltage-gated channel subfamily H member 8)
- PKP4 (plakophilin 4)
- DLG1 (discs large MAGUK scaffold protein 1)
- BRD2 (bromodomain containing 2)
- POTEF (POTE ankyrin domain family member F)
- EHBP1 (EH domain binding protein 1)
- RBMS2 (RNA binding motif single stranded interacting protein 2)
- CLDN3 (claudin 3)
- RPS13 (ribosomal protein S13)
- MICAL2 (microtubule associated monooxygenase, calponin and LIM domain containing 2)
- SLC12A2 (solute carrier family 12 member 2)
- FOSL1 (FOS like 1, AP-1 transcription factor subunit)
- IFITM1 (interferon induced transmembrane protein 1)
- ITCH (itchy E3 ubiquitin protein ligase)
- RPS14 (ribosomal protein S14)
- C6orf132 (chromosome 6 open reading frame 132)
- ADNP (activity dependent neuroprotector homeobox)
- RHPN2 (rhophilin Rho GTPase binding protein 2)
- AVL9 (AVL9 cell migration associated)
